Organism: Homo sapiens
Source: Enrichr library HDSigDB Human 2021
Set type: gene signatures collected for Huntington's disease research
Resource: https://www.hdinhd.org/

Genes (65):
NBEAL1 RASSF7 KMT2C STXBP5 BAG2 MED12 UBR5 DPP8 TLK1 TULP4 GLUD2 NSUN4 PCYOX1 SLC17A2 PTPRG RAPGEF2 RUMY1 CRYBG3 PDE4A NUS1 OTUD6B UBR2 DMXL1 A1CF UBQLN4
GLUD1 PKP4 HERC2 CALN1 EEA1 PI4K2B MED14 AHCTF1 RUMY2 ZNF148 HOMER1 NOTCH2 ATRN BRD10 PSD3 HECTD1 ATP13A3 PRR16 MAVS ARFGEF1 PIK3C2A PGAP1 RAPH1 VPS13D ADGRA3
RAB20 PDE3B ITGAV MAN1A2 TFRC RUMY3 RUMY4 SPACA6 WWC1 SLC6A9 FKBP9 HOOK1 EPB41L5 PRKAA2 ELOVL2

Gene set: Down-regulated Genes In The Liver Of 6 Mon HD Q140 Mice Vs Q20 GSE78273
Study: GSE78273
